# KLF9 DEFICIENCY MOUSE GSE6443 CREEDSID GENE 674 UP

Organism: Mus musculus (genes given as human orthologs)
Source: ChEA3 benchmark signatures
Content: genes that go up after a single transcription factor is knocked out, knocked down or overexpressed (GEO study)

Genes (320):
AADAC, ABHD17A, ABHD4, ACADM, ACADS, ACADVL, ACO2, ACSL5, ACTA2, ACTG2, ACY1, ADA, ADH1A, AK2, AKR1A1, ALDH1B1, ALDOA, AMN, ANAPC13, ANP32B, ANXA2, AP2M1, AP2S1, APOA4, APOC3,
APRT, AQP1, ARF5, ARG2, ARHGDIA, ARHGEF16, ARPC2, ARPC3, ATP13A1, ATP5F1D, ATP5F1E, ATP5IF1, ATP5MC1, ATP5MF, ATP5MK, ATP5PO, ATP6V0C, BANF1, C1QTNF12, CAPNS1, CASP3, CBR1, CCND2, CD74, CDA,
CDKN1A, CDR2, CDX2, CFD, CGREF1, CHCHD10, CISD1, CKB, CLDN15, CLDN3, CLDN4, CLDN7, CLIC1, CNIH1, COPS9, COX14, COX19, COX4I1, COX5A, COX5B, COX6A1, COX6B1, COX6C, COX7A1, COX7A2L,
COX8A, CREB3L3, CSNK2B, CTNND1, CYB5R3, CYC1, DAD1, DDB1, DDC, DDX39B, DEFA4, DES, DGAT2, DGKZ, DNAJC8, DNPEP, DPEP1, DYNLL2, EEF1B2, EEF1G, EEF2, EFHD2, EGLN3, EIF1, EIF3B,
EIF3D, EIF3F, EIF6, ELOB, ENO1, ETFB, ETS2, FABP1, FAM3D, FAU, FBP2, FCGRT, FDX1, FMO5, FOS, GGT1, GLUD1, GNA11, GNB2, GPT, GPX1, GPX4, GRN, GSDMC, GSTA1,
GSTM3, GSTP1, GUCA2A, GUCA2B, GUCD1, H2AZ2, HADHA, HEXA, HINT1, HMGN1, HOPX, HSP90AB1, HSPA8, IFITM3, IFRD1, KDELR1, KHK, KRT18, KRT19, KRT8, LDHA, LGALS1, LGALS3, LSM4, MAPK3,
MDH2, ME1, MICOS10, MIF, MISP, MPND, MRPL12, MS4A10, MT1A, MT2A, MTARC2, MYH11, MYH14, MYL6, MYL9, NDUFA1, NDUFA11, NDUFA13, NDUFA3, NDUFA5, NDUFA8, NDUFB10, NDUFB7, NDUFB8, NDUFB9,
NDUFC1, NDUFS2, NDUFS3, NDUFS7, NDUFS8, NDUFV1, NDUFV3, NEDD8, NME1, NOMO1, NPC2, NSFL1C, OAZ1, ODC1, OGDH, PAPSS1, PDLIM1, PDLIM2, PEBP1, PFDN6, PGAM1, PGD, PHB2, PHGR1, PIGQ,
PLIN2, PMP22, POLDIP3, POM121, POR, PPA1, PRDX5, PRPSAP1, PSAP, PSMA2, PSMA5, PSMB10, PSMB4, PSMB5, PSMB6, PSMB8, PSMB9, PSMC2, PSMC3, PSMC5, PSMD2, PSME1, PSME2, PTMS, RACK1,
RAN, RBP2, RHOC, RHOU, RPL10, RPL13, RPL13A, RPL14, RPL18, RPL19, RPL21, RPL27, RPL28, RPL3, RPL35, RPL35A, RPL36, RPL36AL, RPL37A, RPL38, RPL41, RPL8, RPLP2, RPN1, RPS10,
RPS11, RPS12, RPS13, RPS14, RPS15, RPS21, RPS28, RPS3, RPS5, RPS6KA1, RPS8, RPS9, RPSA, S100A6, SAMM50, SCAND1, SDHC, SELENOW, SEPTIN5, SFN, SGK1, SLC25A22, SLC25A39, SLC27A4, SLC2A5,
SLC39A4, SLC3A2, SLC4A2, SLC51A, SMDT1, SMTN, SNRPC, SNRPD2, SNX17, SPINT2, ST14, SULT2B1, TAGLN, TALDO1, TBCB, TIMM13, TKT, TMBIM6, TMEM147, TMSB10, TNIP1, TOMM5, TOMM6, TPI1, TPM1,
TPM2, TRIM28, TRIOBP, TSC22D1, TUBA1B, TUBA4A, TXN2, UBA52, UBC, UBE2N, UCP2, UQCR11, UQCRC1, UQCRH, USP18, VANGL1, VCP, VDAC3, VRK3, ZBED5
